# BRD-K38273665

Organism: Homo sapiens
Source: Harmonizome dataset LINCS L1000 CMAP Chemical Perturbation Consensus Signatures
Set type: small molecule perturbation
Association: gene-small molecule associations by differential expression of gene following small molecule perturbation
Measurement: gene expression by L1000 assay

Increased expression (245):
ITM2C, SDS, FXYD1, EMILIN1, SNAP29, KLKB1, AVPR2, PON1, F10, CYP2J2, SRPK3, ISL1, TAF12, TFR2, NTRK1, TXNL4B, GTF2A1, NRG1, ITIH1, ARHGAP25, RIOK2, OTC, AGXT, ADH1A, SUPT4H1,
MAT1A, TES, PRODH, PLSCR1, GS1-600G8.3, SLCO1B1, PRR15L, MEST, FCN2, GRIN2C, NR5A2, A1CF, SULT4A1, CPB2, ATP5IF1, SOSTDC1, SERPIND1, SECTM1, SERPING1, HGF, KCNH2, SLC27A5, DGKG, TERF2IP, KHK,
SLC2A2, CFAP20, HAO1, SPIB, AUNIP, TMEM14A, GLT8D2, ACHE, NECAP2, IFNA14, SERPINB7, CADM3, HSD17B6, SCGB1D2, C8B, CYP2C9, MYH3, CDH7, FAM90A1, CCDC15, C8G, UTP6, KLHL41, FTCD, COL1A2,
FETUB, CYP27A1, NDST4, ACTR6, CD300C, CDC6, IFIT1, GALNS, GID8, GRHPR, H1-4, IK, CFHR5, GPR88, PON3, G6PC1, TMPO, UGT2B15, GUK1, XPNPEP3, ATP5F1B, CEP104, PACC1, CLN5, MYH8,
SERPINF1, KREMEN2, GSTA3, ZNF345, MRPL40, DLX2, F13B, GFOD1, VAMP1, SLC7A4, SARDH, CCR4, ABHD10, NEK2, GSTA1, SIRT4, CXCR5, GAD2, HSPB3, SDC3, DYSF, ERBB3, PRIM2, ADH6, POLR3B,
RDH16, FYB1, BAAT, ITIH4, GALR3, TPMT, NAALADL1, PKD1, RTN2, CD8A, ADCYAP1, MRPL35, ATP8A2, MBL2, LDB1, HPR, CASQ2, CKS1B, APOBEC3G, CPN2, CAPZB, COL6A2, ORM1, UFD1, SSX2IP,
DPM1, POU1F1, CD5L, CAMK1G, ALAS1, GABRA2, TENT5C, FAU, CETP, SNRNP25, NEU3, SEC14L5, ITIH3, DLK1, ATG3, CDH1, MTO1, TTC1, ACTN2, VAMP5, ADGRA2, H1-2, SYN3, PSMC2, FKBP15,
PRDM12, ARL3, HOXA4, CYP4F2, RASIP1, NTNG1, KIRREL1, C8A, TYROBP, HOXC11, MAGOH, PSMD12, CA7, SPINK2, LLGL2, ACTN3, HIF3A, MYOZ2, RIMS1, LDB3, CPNE6, CDC40, APCS, TTN, POLB,
SNRPD3, EIF3I, RPUSD2, MYL11, ANGPTL3, DPF3, EIF2B3, PRKACA, USP13, KMT5A, CWF19L1, NGFR, IFNA4, AKR1C4, GCK, SERPINA6, PRUNE2, BEST2, MEG3, CRELD1, NDUFB8, C6, SCGB2A1, ANO3, CYP2C8,
CXCL9, MRPS22, AOAH, LECT2, PXMP4, MRPS15, ASB4, TMEM35A, FABP6, TK1, PLG, CNGA1, P2RX6, XCR1, CALCB, ZGPAT, SERPINA4, DNASE1L3, KRT34, NDUFA8

Decreased expression (229):
BAZ2B SLC37A1 TRIB1 IER3 BHLHE40 ME3 AP1G2 HKDC1 SGSM2 NUDT4 HIF1A IRAK1 PHLPP1 SINHCAF LY75 AGFG1 ZNF334 PKD2 HNRNPDL SHLD2 GPRC5B WDR6 CREB5 SULT1C2 CEP68
SGPL1 ZNF37BP PLXNB1 LINC01565 FBRS RNF220 MAP4K3 DNAJB12 PPP3CC IPCEF1 CDS2 ENTPD4 SLC30A9 SMS ENC1 ADO TRAF3 MAN2C1 GFPT2 GCNT3 MTMR2 C1orf56 KCNK1 OR7E14P GOLPH3
TTC9 IGF1R SCMH1 LZTS3 ARID5B CRTAP DDRGK1 NEIL1 TSEN2 CCL22 AREL1 BHLHE41 QKI MNT CCN2 RBM47 ATP9B IRS1 CX3CL1 SMARCD1 SLC38A6 IDH3G TNFRSF9 TNIK GSDME
KYNU PAQR4 SMAD3 SPTBN2 EFEMP1 ZNF208 PKM MSANTD2 SMARCA4 TRPC1 RPH3AL ZNF318 LAMC2 PCNX2 FHIP2B MYC PEX10 MAP3K4 ABCC1 SMAD2 SLC12A8 CTPS2 LMF1 SHC3 SETD5
XPO6 WDR43 PPRC1 RRAGD NRIP1 NCF2 SUPT7L SLC7A1 FZD3 E2F3 MOCS1 SPX MICALL1 ZNF117 SKI LTBP2 RDH11 CRIM1 PFAS SYNJ2 LAMB3 JADE2 TLCD3A LINC01963 CXCL2
NKTR SMAD7 PANK2 PABPC3 CDK16 BABAM2 SYT17 SDR39U1 NPAT PRRC2C CCL15 PPP4R1 SLC67A1 BACE2 SAV1 FLII ANKRD1 KHNYN RMND5B PHF11 PRDM5 METTL25B KIF2A TRAF1 ENO2
SOS2 ALG13 ARAP3 SETD4 TMPRSS2 MPRIP TYRO3 ABCC3 MRTFB HDDC2 TM4SF1 PRKDC DNASE1L1 NOP14 MAP3K8 BICD1 APPBP2 POMT2 BMAL2 RPL23AP32 SUMO3 GATD3 DBNDD1 PACS2 UNC45A
DEAF1 EPOR KATNBL1 DENND4B LRCH3 NCOA1 LRP8 PCGF2 BAG5 TRIP10 JADE1 CCDC22 PIM1 CSNK2A1 VAPA CPPED1 CSGALNACT1 METTL9 EXD2 PDXK TLK1 TSPAN3 RHBDF1 SEH1L MYH10
USP7 CCL1 BMP6 SPART GTF3C2 BRPF1 DRC8 NEDD9 RAB5A GOSR1 KDM5C STS DUSP4 PIP4K2B TNFRSF14 JRKL TOPBP1 BACH1 TIMM9 WSCD1 PGD TASP1 RASAL2 FOSL2 ADAMTS5
SLC4A7 IQCE GALNT10 PGLS
